Organism: Homo sapiens
Source: Enrichr library LINCS L1000 Chem Pert Consensus Sigs
Set type: genes differentially expressed after treatment with a drug or compound
Resource: https://maayanlab.cloud/sigcom-lincs/#/Download

Up-regulated or higher (240):
A2M, ABCC3, ACTA2, ACTG2, ADGRG6, ADH1B, ADIRF, AGTR1, AHNAK, AKR1A1, ALDH1A1, ALDH9A1, ANPEP, ANXA2, AP2M1, APEX1, APOD, ARF3, ARL6IP5, ATG16L1, ATP5MC2, ATXN10, BACH2, BANF1, BASP1,
BBOX1, BHMT, CA4, CA6, CALD1, CALR, CAMK2N1, CAPG, CAPNS1, CASP2, CAST, CCL17, CD40, CD44, CD99, CDH2, CDK2AP2, CDK6, CDKN2C, CFD, CHIT1, CHN1, CIRBP, CLCA4, CLDN1,
CLDN8, CNN1, CNPY3, COG2, COMT, CPE, CRYBG1, CST3, CST6, CSTA, CTSH, CXADR, CXCL12, DCXR, DDX17, DET1, DHRS2, DKK1, DNAJA3, DPP4, DUT, DYNLT1, EAPP, EFEMP1, EIF2S3,
EIF4B, ELANE, EPAS1, ERLIN1, FHL1, FKBP4, FKBP5, FMO5, FN1, FUCA1, G3BP1, GANAB, GNAS, GPR87, GSN, GTF2I, HBB, HCK, HDHD5, HIRIP3, HMGB1, HSD11B2, IDH1, IFITM3, IMP3,
IRS2, KCNJ16, KCTD3, KDM5D, KRT13, KRT15, L1CAM, LGALS1, LIMD2, LOX, LSM3, LSM5, MAOA, MAPK1IP1L, MBD2, MICALL1, MSMB, MT1E, MT1F, MT1G, MT1HL1, MT1M, MT1X, MYO1B, MZT2A,
NAAA, NBPF10, NDRG2, NDUFA3, NDUFAF3, NDUFB1, NEDD9, NETO2, NME4, NNMT, NOL3, NOTCH2NLA, NPRL2, NR2F6, NR3C2, NRP1, NUP43, NUSAP1, P4HB, PAMR1, PAN2, PBLD, PCNA, PDGFC, PDK4,
PEX11A, PGLS, PIGP, PLAT, PLK1, PLPP1, PLPPR1, PLXNB2, POLD4, POLE3, POLR2I, POSTN, PRC1, PRKD3, PRP4K, PRPF4, PSCA, PSG5, PTPN18, RARRES1, RBL2, RBMX, RGS13, RHOBTB3, RNF128,
RNF5, RNPEP, ROGDI, RPL10, RPL14, RPL36, RPS26, RPS4Y1, RXRA, S100A10, SCARB2, SCD5, SEMA5A, SERF2, SFRP1, SGK1, SH3BGRL, SH3BGRL3, SLC15A2, SLC17A3, SLC27A2, SLC27A3, SLC37A4, SLC3A1, SOX11,
SPIB, SRSF1, SRSF10, STXBP2, SUMO3, SURF1, SUV39H1, TAGLN2, TBC1D9, TBL1XR1, TCTA, TENT5A, TFPI2, TGFB1I1, TGFBI, TGFBR2, TIMP3, TLE5, TMEM230, TMSB15A, TMT1A, TMX4, TNFRSF11B, TNFSF10, TOMM22,
TP53I3, TPM1, TRAF4, TRIM22, TRMT5, TSC22D3, TSPO, TXNIP, USP13, VAMP8, VPS28, XPC, ZBTB16, ZG16, ZNF652

Down-regulated or lower (245):
ABHD3, ABHD4, ABLIM1, ACKR3, ACSL4, ADA, ADGRL2, ADM, ADRB2, AGR2, AKR1B10, AKR1C1, AKR1C2, AKR1C3, ALDH2, AMPD3, ANO1, APBB2, ARAP2, ARHGEF2, ARHGEF3, ARHGEF4, ASNS, ASPN, ATF3,
ATP6V1D, ATP9A, BGN, BHLHE40, BHLHE41, BMP2, BPGM, CASP7, CCR1, CD8A, CD8B, CEACAM5, CEBPG, CFB, CH25H, CHAC1, CHCHD3, CHI3L1, CHI3L2, CHODL, CILP, CKM, CLDN10, CLEC2B, CLGN,
CNOT4, COQ10B, CTSV, CX3CR1, CXCL1, CXCL8, CYTIP, DDHD2, DDIT3, DEPP1, DHCR7, DLD, DLK1, DNAJB9, DNTTIP2, DOK5, DSP, EFHD1, EGR3, ELN, FADS2, FBXL12, FCGR3B, FDPS, FGF9,
FGFBP1, FOSL1, G0S2, GABARAPL1, GCH1, GCLM, GEM, GOLT1B, HERC5, HMGCS1, HMOX1, HOPX, HPSE, HSPA13, HSPA4L, HSPA6, HSPA9, HSPH1, ICAM2, IDI1, IER3, IFI27, IFRD1, IGHMBP2, IL2RB,
IL36G, INAVA, INHBA, INSIG1, ISLR, JCHAIN, JUND, KDM3A, KDM7A, KLF10, KLHL21, KLK10, KLK11, KLK13, KLK6, KLK8, KRT23, LAMP3, LAMP5, LAP3, LCK, LCN2, LEF1, LHFPL6, LIPG,
LMCD1, LPIN1, LRIG1, LRRC32, LTF, LY96, MAFG, MAGED1, MBP, MCTP1, ME1, MFHAS1, MICAL2, MICB, MLC1, MLF1, MMP10, MMP7, MN1, MSMO1, MYL4, MZB1, NAMPT, NAV3, NEBL,
NEFH, NELL2, NMI, NPC1, NRBF2, NUP58, OAT, OLFML2B, OPTN, PDGFRA, PDLIM3, PEG3, PFKFB3, PI3, PIM1, PIM2, PLAUR, PLEKHB1, PLXNC1, PNMA1, PNMA2, POU2AF1, PPIF, PROM1, PRR5,
PTN, PTP4A3, PTPRN2, PUF60, RESF1, RGS3, RHOH, RPIA, RRAGC, RRAGD, RRBP1, RUNX3, S100A12, S100P, SCD, SCG5, SCGB2A1, SCGB2A2, SEMA4D, SERPINB9, SERPINE2, SFRP4, SLC1A4, SLC2A1, SLC3A2,
SLC7A1, SLC7A11, SLC7A5, SLC7A8, SLPI, SMAD7, SMAP1, SOX9, SPAG1, SPOCK2, SPON1, SPP1, SQLE, SQSTM1, SRPK2, SSH1, STAT3, STK17A, STK26, TARP, TFF3, THBS2, TJP2, TLR4, TMPRSS3,
TNFAIP6, TNFRSF17, TNFRSF1B, TPD52, TRIM36, TRPS1, TUBB2A, UCHL1, UGDH, UPP1, USP18, VLDLR, VNN1, VWF, WIPI1, WT1, XK, YES1, ZNF165, ZNF423

Gene set: Naltrexone
